Compound: benzylpenicillin
Species: Homo sapiens
Database: DSigDB
Evidence: expression signature from Connectivity Map microarrays

Down in HL60 cells (39):
MIR612, UPK3BL1, PPP3CB, WSB1, ARPP19, MAP2K5, C5orf22, WEE1, LRP12, PDS5A, GUSBP9, ATM, ANKRD46, POLR2J2, GUSBP3, TRMT2B, GMCL1, RECK, NEAT1, MED18, POLR2J3, SEC24B, TANK, ETNK1, DYNLT3,
NCBP3, CHUK, CSF2RB, RBM25, SS18, ZBTB18, RAP2C, PCNX1, HS2ST1, ZNF184, POLR2J4, ATXN7L3B, NUP98, LOC100653061

Up in HL60 cells (3):
RPL37A IFI6 NOLC1

Down in MCF7 cells (1):
- ZNF652 (zinc finger protein 652)

Up in PC3 cells (1):
- SCAMP1 (secretory carrier membrane protein 1)
